Organism: Homo sapiens
Source: Harmonizome dataset NIBR DRUG-seq U2OS MoA Box Gene Expression Profiles
Set type: drug perturbation
Association: gene-drug perturbation associations by differential expression of gene following drug perturbation
Measurement: gene expression by RNA-seq

Increased expression (30):
- PSMB6 (proteasome 20S subunit beta 6)
- RPLP2 (ribosomal protein lateral stalk subunit P2)
- FAU (FAU ubiquitin like and ribosomal protein S30 fusion)
- MYL2 (myosin light chain 2)
- ROMO1 (reactive oxygen species modulator 1)
- LGALS1 (galectin 1)
- TMEM258 (transmembrane protein 258)
- TZMP1 (transition zone microprotein 1)
- ATP5MF (ATP synthase membrane subunit f)
- RPP21 (ribonuclease P subunit p21)
- RPS26 (ribosomal protein S26)
- NDUFA9 (NADH:ubiquinone oxidoreductase subunit A9)
- UBC (ubiquitin C)
- RPS15A (ribosomal protein S15a)
- POLR2L (RNA polymerase II, I and III subunit L)
- TMSB10 (thymosin beta 10)
- RPS15 (ribosomal protein S15)
- SNRPD2 (small nuclear ribonucleoprotein D2 polypeptide)
- RPL28 (ribosomal protein L28)
- FOXP1 (forkhead box P1)
- PSMB3 (proteasome 20S subunit beta 3)
- UBA52 (ubiquitin A-52 residue ribosomal protein fusion product 1)
- NDUFA11 (NADH:ubiquinone oxidoreductase subunit A11)
- TIMM10 (translocase of inner mitochondrial membrane 10)
- RPL35A (ribosomal protein L35a)
- RPLP1 (ribosomal protein lateral stalk subunit P1)
- RPL34 (ribosomal protein L34)
- UQCR10 (ubiquinol-cytochrome c reductase, complex III subunit X)
- RPS27 (ribosomal protein S27)
- MRPL41 (mitochondrial ribosomal protein L41)

Decreased expression (4):
NFKBIA, HNRNPA2B1, NONO, SERINC1

Gene list: BE-61-CB85_0.1uM
Dose=0.1uM (Novartis)
